Organism: Homo sapiens
Source: Harmonizome dataset Tahoe Therapeutics Tahoe 100M Perturbation Atlas
Set type: drug perturbation
Association: gene-drug perturbation associations by differential expression of gene following drug perturbation
Measurement: gene expression by RNA-seq

Increased expression (90):
- GAPDH (glyceraldehyde-3-phosphate dehydrogenase)
- NDRG1 (N-myc downstream regulated 1)
- RUNX1 (RUNX family transcription factor 1)
- EFNA5 (ephrin A5)
- SLC2A3 (solute carrier family 2 member 3)
- DTNA (dystrobrevin alpha)
- PLOD2 (procollagen-lysine,2-oxoglutarate 5-dioxygenase 2)
- EXT1 (exostosin glycosyltransferase 1)
- MMP12 (matrix metallopeptidase 12)
- RPS12 (ribosomal protein S12)
- EGFR (epidermal growth factor receptor)
- ERO1A (endoplasmic reticulum oxidoreductase 1 alpha)
- SMURF1 (SMAD specific E3 ubiquitin protein ligase 1)
- LDHA (lactate dehydrogenase A)
- SPAG9 (sperm associated antigen 9)
- CD109 (CD109 molecule)
- APLP2 (amyloid beta precursor like protein 2)
- GBE1 (1,4-alpha-glucan branching enzyme 1)
- EZR (ezrin)
- RERE (arginine-glutamic acid dipeptide repeats)
- P4HA1 (prolyl 4-hydroxylase subunit alpha 1)
- MMAB (metabolism of cobalamin associated B)
- SLC2A13 (solute carrier family 2 member 13)
- PABPC1 (poly(A) binding protein cytoplasmic 1)
- ERC2 (ELKS/RAB6-interacting/CAST family member 2)
- DOCK5 (dedicator of cytokinesis 5)
- PBX3 (PBX homeobox 3)
- SMAD3 (SMAD family member 3)
- POLR2A (RNA polymerase II subunit A)
- RPL35A (ribosomal protein L35a)
- GPHN (gephyrin)
- APP (amyloid beta precursor protein)
- PTK2 (protein tyrosine kinase 2)
- EEF2 (eukaryotic translation elongation factor 2)
- RPL26 (ribosomal protein L26)
- ELL2 (elongation factor for RNA polymerase II 2)
- NAMPT (nicotinamide phosphoribosyltransferase)
- NKD1 (NKD inhibitor of Wnt signaling pathway 1)
- ZBTB20 (zinc finger and BTB domain containing 20)
- RPS23 (ribosomal protein S23)
- ZSWIM6 (zinc finger SWIM-type containing 6)
- TPT1 (tumor protein, translationally-controlled 1)
- RPS19 (ribosomal protein S19)
- PICALM (phosphatidylinositol binding clathrin assembly protein)
- PGK1 (phosphoglycerate kinase 1)
- ABL2 (ABL proto-oncogene 2, non-receptor tyrosine kinase)
- RPL37A (ribosomal protein L37a)
- SLC38A1 (solute carrier family 38 member 1)
- RAD51B (RAD51 paralog B)
- HIVEP2 (HIVEP zinc finger 2)
- HSP90AB1 (heat shock protein 90 alpha family class B member 1)
- DST (dystonin)
- ERBB4 (erb-b2 receptor tyrosine kinase 4)
- ZNF292 (zinc finger protein 292)
- FNDC3B (fibronectin type III domain containing 3B)
- VIM (vimentin)
- ASPH (aspartate beta-hydroxylase)
- RPS8 (ribosomal protein S8)
- DSCAM (DS cell adhesion molecule)
- IGFBP3 (insulin like growth factor binding protein 3)
- PARD3 (par-3 family cell polarity regulator)
- RPL34 (ribosomal protein L34)
- ATP13A3 (ATPase 13A3)
- HLA-B (major histocompatibility complex, class I, B)
- CANX (calnexin)
- HDAC9 (histone deacetylase 9)
- PPFIBP1 (PPFIB scaffold protein 1)
- RPL11 (ribosomal protein L11)
- HERC4 (HECT and RLD domain containing E3 ubiquitin protein ligase 4)
- KTN1 (kinectin 1)
- KANSL1 (KAT8 regulatory NSL complex subunit 1)
- ANKRD11 (ankyrin repeat domain 11)
- ZCCHC7 (zinc finger CCHC-type containing 7)
- ANXA2 (annexin A2)
- RPS6 (ribosomal protein S6)
- PDLIM5 (PDZ and LIM domain 5)
- IGF2BP2 (insulin like growth factor 2 mRNA binding protein 2)
- PRRC2C (proline rich coiled-coil 2C)
- STC1 (stanniocalcin 1)
- FTH1 (ferritin heavy chain 1)
- MT2A (metallothionein 2A)
- ASAP1 (ArfGAP with SH3 domain, ankyrin repeat and PH domain 1)
- MYO10 (myosin X)
- MBNL1 (muscleblind like splicing regulator 1)
- NAP1L1 (nucleosome assembly protein 1 like 1)
- BRIP1 (BRCA1 interacting DNA helicase 1)
- NCKAP5 (NCK associated protein 5)
- SERPINE1 (serpin family E member 1)
- HNRNPC (heterogeneous nuclear ribonucleoprotein C)
- MCL1 (MCL1 apoptosis regulator, BCL2 family member)

Decreased expression (83):
HSPA5, TMSB10, PTMA, FN1, OSMR, PKM, AGAP1, DOCK4, PDE10A, GOLGA4, NF1, PDE4D, NAV1, SMYD3, ALCAM, ARID2, TJP1, MDM2, FLNB, HNRNPA2B1, ADAM10, ITGA6, AKAP12, RBPJ, TOR1AIP2,
S100A9, SLTM, THSD4, MAP4, RICTOR, AHNAK, ENO1, ANKHD1, TRIO, TBC1D8, EIF4G3, GSK3B, MACF1, IQGAP1, PHLDB2, PRELID2, CD55, UBC, LRRFIP1, CLIP1, LPP, B2M, MBD5, RPLP1, GRB10,
KCNMA1, CCNI, TTC3, MYO1E, TBC1D5, COL5A2, ITCH, IMMP2L, ATP2B1, TXNRD1, MCU, VCL, LOXL2, SETD5, ANKRD12, ASH1L, PSD3, ZFAND3, AFDN, PRKCA, SYNE1, LMO7, NFAT5, INTS6, KMT2C,
SPTBN1, JMJD1C, AKT3, FNDC3A, MYCBP2, MYOF, HSP90B1, HMGA2

Gene set: Lapatinib ditosylate_NCI-H596
Lapatinib ditosylate perturbation in NCI-H596 cell line (Tahoe Therapeutics)
